Gene list: pyrimethamine-1974
Species: Homo sapiens
Database: Harmonizome dataset CMAP Signatures of Differentially Expressed Genes for Small Molecules
Set type: small molecule perturbation
Association: gene-small molecule associations by differential expression of gene following small molecule perturbation
Measurement: gene expression by microarray

Increased expression (100):
- SERPINB2 (serpin family B member 2)
- JAG1 (jagged canonical Notch ligand 1)
- MTMR2 (myotubularin related protein 2)
- ZMYND8 (zinc finger MYND-type containing 8)
- PRKAR2B (protein kinase cAMP-dependent type II regulatory subunit beta)
- GCFC2 (GC-rich sequence DNA-binding factor 2)
- SLC16A1 (solute carrier family 16 member 1)
- CCND1 (cyclin D1)
- ZNF79 (zinc finger protein 79)
- MBIP (MAP3K12 binding inhibitory protein 1)
- TRMT11 (tRNA methyltransferase 11)
- SLC38A6 (solute carrier family 38 member 6)
- KRIT1 (KRIT1 ankyrin repeat containing)
- PDS5A (PDS5 cohesin associated factor A)
- PLA2G12A (phospholipase A2 group XIIA)
- ZNF451 (zinc finger protein 451)
- CEACAM5 (CEA cell adhesion molecule 5)
- UTP25 (UTP25 small subunit processome component)
- IGKV1D-13 (immunoglobulin kappa variable 1D-13)
- PPM1B (protein phosphatase, Mg2+/Mn2+ dependent 1B)
- SETD6 (SET domain containing 6, protein lysine methyltransferase)
- ZFYVE26 (zinc finger FYVE-type containing 26)
- GTF3C1 (general transcription factor IIIC subunit 1)
- PLCG1 (phospholipase C gamma 1)
- SULT1B1 (sulfotransferase family 1B member 1)
- GSAP (gamma-secretase activating protein)
- IVNS1ABP (influenza virus NS1A binding protein)
- UCP2 (uncoupling protein 2)
- PDE4B (phosphodiesterase 4B)
- CEP68 (centrosomal protein 68)
- TRPV5 (transient receptor potential cation channel subfamily V member 5)
- FBXL5 (F-box and leucine rich repeat protein 5)
- ALOX5 (arachidonate 5-lipoxygenase)
- CCDC25 (coiled-coil domain containing 25)
- TPRA1 (transmembrane protein adipocyte associated 1)
- HMGN4 (high mobility group nucleosomal binding domain 4)
- HSPBAP1 (HSPB1 associated protein 1)
- GAB2 (GRB2 associated binding protein 2)
- SMC5 (structural maintenance of chromosomes 5)
- DUSP2 (dual specificity phosphatase 2)
- DPY19L1 (dpy-19 like C-mannosyltransferase 1)
- GP2 (glycoprotein 2)
- LYRM1 (LYR motif containing 1)
- RAD23B (RAD23 nucleotide excision repair protein B)
- DAPK1 (death associated protein kinase 1)
- ACP3 (acid phosphatase 3)
- CTNNAL1 (catenin alpha like 1)
- TFDP2 (transcription factor Dp-2)
- PGAP2 (post-GPI attachment to proteins 2)
- SDHAF3 (succinate dehydrogenase complex assembly factor 3)
- MX1 (MX dynamin like GTPase 1)
- ZC2HC1A (zinc finger C2HC-type containing 1A)
- ENPP2 (ectonucleotide pyrophosphatase/phosphodiesterase 2)
- PLCD1 (phospholipase C delta 1)
- ZNF529 (zinc finger protein 529)
- CSTF2T (cleavage stimulation factor subunit 2 tau variant)
- CPOX (coproporphyrinogen oxidase)
- ARR3 (arrestin 3)
- RMDN1 (regulator of microtubule dynamics 1)
- TRD (T cell receptor delta locus)
- DNAJC12 (DnaJ heat shock protein family (Hsp40) member C12)
- MS4A6A (membrane spanning 4-domains A6A)
- RAB7A (RAB7A, member RAS oncogene family)
- FDX1 (ferredoxin 1)
- GABPB1 (GA binding protein transcription factor subunit beta 1)
- CTC1 (CST telomere replication complex component 1)
- CTSZ (cathepsin Z)
- TLE5 (TLE family member 5, transcriptional modulator)
- SGSM2 (small G protein signaling modulator 2)
- FJX1 (four-jointed box kinase 1)
- ACTN4 (actinin alpha 4)
- SHFL (shiftless antiviral inhibitor of ribosomal frameshifting)
- HGF (hepatocyte growth factor)
- HIRA (histone cell cycle regulator)
- ARB2A (ARB2 cotranscriptional regulator A)
- ARAP2 (ArfGAP with RhoGAP domain, ankyrin repeat and PH domain 2)
- SLC22A4 (solute carrier family 22 member 4)
- RAB11B (RAB11B, member RAS oncogene family)
- ATP2C1 (ATPase secretory pathway Ca2+ transporting 1)
- SCAMP1 (secretory carrier membrane protein 1)
- PLD1 (phospholipase D1)
- THEM6 (thioesterase superfamily member 6)
- SCLY (selenocysteine lyase)
- EFEMP2 (EGF-like fibulin extracellular matrix protein 2)
- PVT1 (Pvt1 oncogene)
- PLEKHG3 (pleckstrin homology and RhoGEF domain containing G3)
- TINF2 (TERF1 interacting nuclear factor 2)
- STX6 (syntaxin 6)
- GRM6 (glutamate metabotropic receptor 6)
- IL1RAP (interleukin 1 receptor accessory protein)
- PLPP1 (phospholipid phosphatase 1)
- KLHDC8A (kelch domain containing 8A)
- WNT6 (Wnt family member 6)
- PHLDA2 (pleckstrin homology like domain family A member 2)
- HNRNPD (heterogeneous nuclear ribonucleoprotein D)
- ATF7IP2 (activating transcription factor 7 interacting protein 2)
- MNS1 (meiosis specific nuclear structural 1)
- TTLL4 (tubulin tyrosine ligase like 4)
- TMEM97 (transmembrane protein 97)
- FAM3C (FAM3 metabolism regulating signaling molecule C)

Decreased expression (99):
- KIF4A (kinesin family member 4A)
- BPI (bactericidal permeability increasing protein)
- C1orf35 (chromosome 1 open reading frame 35)
- RBM4B (RNA binding motif protein 4B)
- CCDC47 (coiled-coil domain containing 47)
- SETD1B (SET domain containing 1B, histone lysine methyltransferase)
- PLK1 (polo like kinase 1)
- NCAPH (non-SMC condensin I complex subunit H)
- ACP2 (acid phosphatase 2, lysosomal)
- KCNN4 (potassium calcium-activated channel subfamily N member 4)
- INO80D (INO80 complex subunit D)
- CTDP1 (CTD phosphatase 1)
- PDSS2 (decaprenyl diphosphate synthase subunit 2)
- PSRC1 (proline and serine rich coiled-coil 1)
- GTF3C4 (general transcription factor IIIC subunit 4)
- TAF15 (TATA-box binding protein associated factor 15)
- NDC80 (NDC80 kinetochore complex component)
- DLGAP5 (DLG associated protein 5)
- MYDGF (myeloid derived growth factor)
- CENPE (centromere protein E)
- HNRNPF (heterogeneous nuclear ribonucleoprotein F)
- UBE2C (ubiquitin conjugating enzyme E2 C)
- U2AF1 (U2 small nuclear RNA auxiliary factor 1)
- CLPB (ClpB family mitochondrial disaggregase)
- RNASE6 (ribonuclease A family member 6)
- CHST5 (carbohydrate sulfotransferase 5)
- SP140L (SP140 like nuclear body protein)
- ASPM (assembly factor for spindle microtubules)
- CCNT1 (cyclin T1)
- H1-2 (H1.2 linker histone, cluster member)
- BRD9 (bromodomain containing 9)
- KRI1 (KRI1 homolog)
- CMTR1 (cap methyltransferase 1)
- SSNA1 (SS nuclear autoantigen 1)
- DLST (dihydrolipoamide S-succinyltransferase)
- UTP3 (UTP3 small subunit processome component)
- KCTD20 (potassium channel tetramerization domain containing 20)
- GALNS (galactosamine (N-acetyl)-6-sulfatase)
- LAMTOR2 (late endosomal/lysosomal adaptor, MAPK and MTOR activator 2)
- NARF (nuclear prelamin A recognition factor)
- BTNL3 (butyrophilin like 3)
- BIN2 (bridging integrator 2)
- H1-4 (H1.4 linker histone, cluster member)
- VASP (vasodilator stimulated phosphoprotein)
- BST2 (bone marrow stromal cell antigen 2)
- DET1 (DET1 partner of COP1 E3 ubiquitin ligase)
- DNAJB6 (DnaJ heat shock protein family (Hsp40) member B6)
- CDC20 (cell division cycle 20)
- UBE2S (ubiquitin conjugating enzyme E2 S)
- DNAJC7 (DnaJ heat shock protein family (Hsp40) member C7)
- PRMT1 (protein arginine methyltransferase 1)
- PCDHGB5 (protocadherin gamma subfamily B, 5)
- SPI1 (Spi-1 proto-oncogene)
- ARPC1B (actin related protein 2/3 complex subunit 1B)
- CKS2 (CDC28 protein kinase regulatory subunit 2)
- CCNB1 (cyclin B1)
- ANXA6 (annexin A6)
- CLPTM1 (CLPTM1 regulator of GABA type A receptor forward trafficking)
- RGP1 (RGP1 partner of RAB6A GEF complex)
- NR1H2 (nuclear receptor subfamily 1 group H member 2)
- ALPK1 (alpha kinase 1)
- PES1 (pescadillo ribosomal biogenesis factor 1)
- STAC (SH3 and cysteine rich domain)
- ERCC5 (ERCC excision repair 5, endonuclease)
- CALCOCO1 (calcium binding and coiled-coil domain 1)
- AAMP (angio associated migratory cell protein)
- TPX2 (TPX2 microtubule nucleation factor)
- TAC3 (tachykinin precursor 3)
- KIF20A (kinesin family member 20A)
- NEK11 (NIMA related kinase 11)
- ARID3A (AT-rich interaction domain 3A)
- H4C3 (H4 clustered histone 3)
- DEPDC1 (DEP domain containing 1)
- RNF4 (ring finger protein 4)
- BCL7C (BAF chromatin remodeling complex subunit BCL7C)
- CLASRP (CLK4 associating serine/arginine rich protein)
- GRWD1 (glutamate rich WD repeat containing 1)
- DGKZ (diacylglycerol kinase zeta)
- PADI1 (peptidyl arginine deiminase 1)
- AKIRIN1 (akirin 1)
- PTPN7 (protein tyrosine phosphatase non-receptor type 7)
- DDIT4 (DNA damage inducible transcript 4)
- NT5DC2 (5'-nucleotidase domain containing 2)
- MLPH (melanophilin)
- UBE2O (ubiquitin conjugating enzyme E2 O)
- BTK (Bruton tyrosine kinase)
- HMMR (hyaluronan mediated motility receptor)
- H2BC6 (H2B clustered histone 6)
- MFSD11 (major facilitator superfamily domain containing 11)
- C3 (complement C3)
- ZDHHC6 (zDHHC palmitoyltransferase 6)
- PSMD3 (proteasome 26S subunit, non-ATPase 3)
- ERF (ETS2 repressor factor)
- UNC13B (unc-13 homolog B)
- FKBP2 (FKBP prolyl isomerase 2)
- H1-10 (H1.10 linker histone)
- ARHGAP19 (Rho GTPase activating protein 19)
- SLC30A1 (solute carrier family 30 member 1)
- TRPM2 (transient receptor potential cation channel subfamily M member 2)
